# BRD-A15079084_phorbol-12-myristate-13-acetate (PMA)_NCIH508_6.0_h_10.0_um

Organism: Homo sapiens
Source: Harmonizome dataset LINCS L1000 CMAP Signatures of Differentially Expressed Genes for Small Molecules
Set type: small molecule perturbation
Association: gene-small molecule associations by differential expression of gene following small molecule perturbation
Measurement: gene expression by L1000 assay

Increased expression (161):
1060P11.3 AHNAK AHNAK2 AKAP12 ALDH1A3 ANO1 ANXA1 AQP3 AREG ARL14 ASAP2 ASNS ATF3 AXL BIRC3 BMAL2 BMERB1 BMP2 CAB39 CAPN2 CCL20 CD55 CD59 CD9 CDKN1A
CEBPB CEMIP CERK CLIC4 CLTB COL17A1 CRIP1 CSTA CXCL8 DDIT4 DHRS9 DKK3 DRAP1 DSG3 DSP DSTN DUSP1 DUSP5 ECM1 EGR1 ELK3 EMP1 EMP3 EPHA2 EZR
F2RL1 F3 FBN2 FEZ1 FGFBP1 FHL1 FHL2 FNDC3B FOSL1 FST FXYD3 GADD45B GPRC5A GRIA2 H1-0 HBEGF HERPUD1 IER3 IFI27 IL1A IL1R2 INHBA INPP1 IRF6 IRF7
ISG15 ISG20 ITGA6 ITGAV ITGB6 JAG1 KCNK1 KLF10 KLF4 KLF6 KRT14 KRT16 KRT17 KRT5 KRT6A KRT6B LAMA3 LAMB3 LAMC2 LDLR LGALS1 LMNA LTB MAFF MALL
MCL1 MIR22HG MMP1 MMP10 MMP3 MT1F MT1X MT2A NELL2 NFKBIA NIBAN1 NT5E OPTN PDGFA PHLDA1 PHLDA2 PI3 PLA2G10 PLAU PLAUR PMEPA1 POLD4 PPARD PRNP PTGS1
RBP1 RHOB S100A10 S100A14 S100A2 SAT1 SDC4 SERPINB2 SFN SH3BGRL3 SLC7A11 SMAD3 SMURF2 SNAP25 SOWAHC SPRR1B SQSTM1 STK17A TACSTD2 TFF1 TGFA THBS1 TIPARP TM4SF1 TMBIM1
TNFAIP3 TNIP1 TPBG TPM4 TSPAN1 TSPAN7 TUBB2A TUBB3 TUBB6 UBE2A ZBED2

Decreased expression (50):
- PRUNE2 (prune homolog 2 with BCH domain)
- BDH1 (3-hydroxybutyrate dehydrogenase 1)
- CX3CR1 (C-X3-C motif chemokine receptor 1)
- PPM1H (protein phosphatase, Mg2+/Mn2+ dependent 1H)
- ZC3H13 (zinc finger CCCH-type containing 13)
- MRPL19 (mitochondrial ribosomal protein L19)
- CDK4 (cyclin dependent kinase 4)
- MYB (MYB proto-oncogene, transcription factor)
- OLFML3 (olfactomedin like 3)
- MAF (MAF bZIP transcription factor)
- PRKCH (protein kinase C eta)
- PEG10 (paternally expressed 10)
- PROM1 (prominin 1)
- AGPAT5 (1-acylglycerol-3-phosphate O-acyltransferase 5)
- UNG (uracil DNA glycosylase)
- IGHM (immunoglobulin heavy constant mu)
- MCM3 (minichromosome maintenance complex component 3)
- NDUFS6 (NADH:ubiquinone oxidoreductase subunit S6)
- KCTD12 (potassium channel tetramerization domain containing 12)
- TBL1X (transducin beta like 1 X-linked)
- PLBD1 (phospholipase B domain containing 1)
- SRD5A1 (steroid 5 alpha-reductase 1)
- TP53 (tumor protein p53)
- REPIN1 (replication initiator 1)
- RARRES2 (retinoic acid receptor responder 2)
- ERLIN2 (ER lipid raft associated 2)
- LPCAT1 (lysophosphatidylcholine acyltransferase 1)
- MID1 (midline 1)
- SESN1 (sestrin 1)
- IRF8 (interferon regulatory factor 8)
- PLA1A (phospholipase A1 member A)
- HNMT (histamine N-methyltransferase)
- MLEC (malectin)
- SKP2 (S-phase kinase associated protein 2)
- NOTCH1 (notch receptor 1)
- HSPH1 (heat shock protein family H (Hsp110) member 1)
- PAPSS2 (3'-phosphoadenosine 5'-phosphosulfate synthase 2)
- TMEM97 (transmembrane protein 97)
- HSPA9 (heat shock protein family A (Hsp70) member 9)
- IGL (immunoglobulin lambda locus)
- RBM47 (RNA binding motif protein 47)
- QDPR (quinoid dihydropteridine reductase)
- CYBB (cytochrome b-245 beta chain)
- CXCL12 (C-X-C motif chemokine ligand 12)
- PPP1R3C (protein phosphatase 1 regulatory subunit 3C)
- PTGER4 (prostaglandin E receptor 4)
- MME (membrane metalloendopeptidase)
- SRGN (serglycin)
- MRPL12 (mitochondrial ribosomal protein L12)
- LEPR (leptin receptor)
